monobenzone
Homo sapiens, DSigDB

Evidence: expression signature from Connectivity Map microarrays

Down in HL60 cells (16):
CCNB1, CDC20, CDCA3, CENPA, CENPE, CENPF, CYP1B1, DLGAP5, GTSE1, KIF20A, MKI67, PLK1, PSRC1, SLC35F6, TOP2A, UBE2C

Up in HL60 cells (11):
ATF3, CXCL8, FILIP1L, HCAR3, ID2, ID2B, JUN, PHLDA1, PPP1R15A, SAT1, TNFAIP6

Down in MCF7 cells (21):
H1-0 BUB1 CENPF SLC35F6 PSRC1 CENPE KIF23 CENPA ASPM AURKA KIF14 CDC20 CCNB1 DEPDC1 KIF20A PLK1 CYP1A1 HMMR DLGAP5 NDC80 H1-3

Up in MCF7 cells (3):
- CCNE2 (cyclin E2)
- DNAJB9 (DnaJ heat shock protein family (Hsp40) member B9)
- EGR3 (early growth response 3)

Down in PC3 cells (203):
JPT1, NONO, PLK1, PLAU, DDX3X, HADHA, HNRNPC, AK2, MTMR1, LMAN1, GULP1, BUB1, TAGLN2, THBS1, KIF14, SPAG9, GTF2I, GPR176, CYB5B, SPTLC1, ASPH, HMMR, BORA, B2M, KIF20A,
EXOSC2, YWHAZ, HSP90AB1, DDOST, DHRS2, PTK2, COPE, KPNA1, KPNA2, NOSIP, CHURC1-FNTB, ATP6V1C1, MRPS12, KIF18A, SELENOT, EIF2S3, YWHAE, MET, CLDN4, TRRAP, CLIC4, LINC00273, GNS, MFN1, ILF3,
KLHL20, PSEN1, NDUFS8, SENP2, ARF1, H1-0, PLEC, TIMM23B, MPDU1, GLE1, MIR3620, RAB5A, LSM4, CCN1, SRSF1, SMARCA2, SCAMP1, STIP1, ILF2, KIF2C, ID1, DIMT1, UBE2C, CENPA, MAT2A,
TMED2, TSN, DHX9, CDC25B, PICALM, SNHG17, DDA1, RAD21, KRIT1, H2BC6, MIR4691, NFYC, KIF23, LSM7, SMAD3, CYP1B1, RABAC1, CDCA3, BIRC5, DLGAP5, FUS, SLC29A1, NXT2, H2BC5, APP,
SHMT2, ANAPC5, CAPRIN1, SNAP23, TBCB, RPS6, RRAS2, CDC20, CENPE, TMEM135, UBE2G2, NOTCH2, ATP6V1A, SRGN, FH, H2BC12L, CCNB1, WDR74, COMMD10, COPA, NSD2, HP1BP3, E2F5, ANP32A, UBE4B,
UBE2S, H2BC10, MKI67, ACTB, PEG10, MED6, DNAJB6, TAB2, HJURP, SLC25A11, ZFPL1, DEPDC1, CSTF1, TNFRSF10B, H2BC4, MAPK1, FNTB, XPO7, MBTPS2, XPNPEP1, PSMC3, PHB1, TPX2, WDR1, SLC35F6,
SMARCA4, RBFOX2, SEC23A, CALU, POLR2E, CDC27, PSRC1, PRPF4, RANGAP1, TAF9B, CD59, H2BC7, FARSA, CCNA2, NEK2, YIPF5, FKBP1A, GTF2H4, CDCA8, GTF2F1, TOP2A, OTUB1, TMEM230, MAP3K7, PHLDA1,
PALM2AKAP2, PQBP1, TSPAN4, HES1, GADD45GIP1, PRPF31, PFDN5, FCF1, ERLIN1, EXOC5, CENPF, CXCL8, OAZ1, AURKA, HSPA4, METTL13, UROD, GDI2, TAF12, CHTOP, H2BC8, TIMM23, RPL11, PPIE, PSAP,
CCNG2, GLUL, SUMO2

Up in PC3 cells (19):
ABCA1, ATF3, BTG3, CCNE1, CCNE2, CDKN1A, CDKN1C, EEF1D, INSR, LHX2, MAGT1, PLSCR4, RPL14, RPL38, RPLP2, RPS11, RPS6KA5, SLC1A4, TCF3
